# 620_7033_4251

Organism: Homo sapiens
Source: Harmonizome dataset LINCS L1000 CMAP Chemical Perturbation Consensus Signatures
Set type: small molecule perturbation
Association: gene-small molecule associations by differential expression of gene following small molecule perturbation
Measurement: gene expression by L1000 assay

Increased expression (2):
- E2F2 (E2F transcription factor 2)
- FZD8 (frizzled class receptor 8)

Decreased expression (6):
CDC25B, MAMLD1, CASP10, DNM1L, CREB1, PCNA
